LJP006 HS578T 3H-JW-7-24-1-1.11
Homo sapiens, Enrichr library LINCS L1000 Chem Pert

Set type: genes differentially expressed after treatment with a drug or compound
Resource: https://clue.io/

Up-regulated or higher (46):
- CHI3L1 (chitinase 3 like 1)
- FOSB (FosB proto-oncogene, AP-1 transcription factor subunit)
- RETREG1 (reticulophagy regulator 1)
- AMIGO2 (adhesion molecule with Ig like domain 2)
- KRT14 (keratin 14)
- HAL (histidine ammonia-lyase)
- HDGFL3 (HDGF like 3)
- SULT1C2 (sulfotransferase family 1C member 2)
- SOX4 (SRY-box transcription factor 4)
- CBLB (Cbl proto-oncogene B)
- GATA6 (GATA binding protein 6)
- FAM13A (family with sequence similarity 13 member A)
- FABP7 (fatty acid binding protein 7)
- MARCKS (myristoylated alanine rich protein kinase C substrate)
- EMP1 (epithelial membrane protein 1)
- TM4SF1 (transmembrane 4 L six family member 1)
- EGR3 (early growth response 3)
- CPA3 (carboxypeptidase A3)
- CDC42BPA (CDC42 binding protein kinase alpha)
- GSAP (gamma-secretase activating protein)
- MS4A1 (membrane spanning 4-domains A1)
- SFN (stratifin)
- NPC1 (NPC intracellular cholesterol transporter 1)
- STX1A (syntaxin 1A)
- KRT17 (keratin 17)
- KLF10 (KLF transcription factor 10)
- ATF3 (activating transcription factor 3)
- HSD17B11 (hydroxysteroid 17-beta dehydrogenase 11)
- NR4A2 (nuclear receptor subfamily 4 group A member 2)
- GADD45B (growth arrest and DNA damage inducible beta)
- DNAJB2 (DnaJ heat shock protein family (Hsp40) member B2)
- TCF7L2 (transcription factor 7 like 2)
- DSP (desmoplakin)
- CDKN1A (cyclin dependent kinase inhibitor 1A)
- PTPN13 (protein tyrosine phosphatase non-receptor type 13)
- ITGBL1 (integrin subunit beta like 1)
- MAFF (MAF bZIP transcription factor F)
- AKR1B10 (aldo-keto reductase family 1 member B10)
- FGG (fibrinogen gamma chain)
- DUSP6 (dual specificity phosphatase 6)
- GEM (GTP binding protein overexpressed in skeletal muscle)
- DPYD (dihydropyrimidine dehydrogenase)
- TMEM45A (transmembrane protein 45A)
- TFRC (transferrin receptor)
- ARL4C (ARF like GTPase 4C)
- PPFIBP1 (PPFIB scaffold protein 1)

Down-regulated or lower (33):
ABAT, ADCY9, AMD1, ANXA3, ASRGL1, CALB1, CDC25A, CDC42, CLIC5, CRIP1, DACH1, DDIT4, GREB1, HSPA1A, IFI27, LAMA3, LAMP5, MAP7, MGP, NXN, PALLD, PCP4, PHLDA1, PODXL, PSAT1,
RRS1, SCNN1A, SOX11, SPOCK2, SRGN, SV2C, TARP, TMSB15A
